N-acetylmuramic acid-4406
Homo sapiens, Harmonizome dataset CMAP Signatures of Differentially Expressed Genes for Small Molecules

Set type: small molecule perturbation
Association: gene-small molecule associations by differential expression of gene following small molecule perturbation
Measurement: gene expression by microarray

Increased expression (99):
- KCNMA1 (potassium calcium-activated channel subfamily M alpha 1)
- AHSP (alpha hemoglobin stabilizing protein)
- FZD8 (frizzled class receptor 8)
- DEPDC5 (DEP domain containing 5, GATOR1 subcomplex subunit)
- ENOX1 (ecto-NOX disulfide-thiol exchanger 1)
- URB1 (URB1 ribosome biogenesis factor)
- CNTNAP2 (contactin associated protein 2)
- SGCD (sarcoglycan delta)
- SLC48A1 (solute carrier family 48 member 1)
- AKR1C1 (aldo-keto reductase family 1 member C1)
- C22orf31 (chromosome 22 open reading frame 31)
- DNAI4 (dynein axonemal intermediate chain 4)
- EFR3B (EFR3 homolog B)
- CD248 (CD248 molecule)
- PIGR (polymeric immunoglobulin receptor)
- VWA5A (von Willebrand factor A domain containing 5A)
- ERC2-IT1 (ERC2 intronic transcript 1)
- FAM107A (family with sequence similarity 107 member A)
- MTHFR (methylenetetrahydrofolate reductase)
- CYP3A7 (cytochrome P450 family 3 subfamily A member 7)
- FYB1 (FYN binding protein 1)
- CLEC7A (C-type lectin domain containing 7A)
- PEG10 (paternally expressed 10)
- C1QB (complement C1q B chain)
- ARG1 (arginase 1)
- AGFG2 (ArfGAP with FG repeats 2)
- SEZ6L (seizure related 6 homolog like)
- AJAP1 (adherens junctions associated protein 1)
- SOAT2 (sterol O-acyltransferase 2)
- SLC49A3 (solute carrier family 49 member 3)
- APOL6 (apolipoprotein L6)
- INA (internexin neuronal intermediate filament protein alpha)
- ATP8A2 (ATPase phospholipid transporting 8A2)
- TK2 (thymidine kinase 2)
- PRB3 (proline rich protein BstNI subfamily 3)
- SHOX2 (SHOX homeobox 2)
- SLC26A4 (solute carrier family 26 member 4)
- MCAM (melanoma cell adhesion molecule)
- HCK (HCK proto-oncogene, Src family tyrosine kinase)
- MET (MET proto-oncogene, receptor tyrosine kinase)
- RUNX1 (RUNX family transcription factor 1)
- TPP1 (tripeptidyl peptidase 1)
- CNPY4 (canopy FGF signaling regulator 4)
- COL1A1 (collagen type I alpha 1 chain)
- H2AC16 (H2A clustered histone 16)
- STOML1 (stomatin like 1)
- S100A8 (S100 calcium binding protein A8)
- HFE (homeostatic iron regulator)
- TNFSF10 (TNF superfamily member 10)
- SYN3 (synapsin III)
- GLRA3 (glycine receptor alpha 3)
- MORN1 (MORN repeat containing 1)
- DCN (decorin)
- HOXC4 (homeobox C4)
- HLA-DQB1 (major histocompatibility complex, class II, DQ beta 1)
- EXTL1 (exostosin like glycosyltransferase 1)
- CYP2C9 (cytochrome P450 family 2 subfamily C member 9)
- RNF185 (ring finger protein 185)
- ADAMTS9 (ADAM metallopeptidase with thrombospondin type 1 motif 9)
- TNK2 (tyrosine kinase non receptor 2)
- PRB4 (proline rich protein BstNI subfamily 4)
- TBKBP1 (TBK1 binding protein 1)
- TCL6 (T cell leukemia/lymphoma 6)
- ALDOB (aldolase, fructose-bisphosphate B)
- DCAF1 (DDB1 and CUL4 associated factor 1)
- PFKFB2 (6-phosphofructo-2-kinase/fructose-2,6-biphosphatase 2)
- CDKN2A (cyclin dependent kinase inhibitor 2A)
- FAM30A (family with sequence similarity 30 member A)
- PENK (proenkephalin)
- TCOF1 (treacle ribosome biogenesis factor 1)
- ADGRE3 (adhesion G protein-coupled receptor E3)
- ITPR1 (inositol 1,4,5-trisphosphate receptor type 1)
- KRT32 (keratin 32)
- CCL5 (C-C motif chemokine ligand 5)
- CD6 (CD6 molecule)
- BCAT1 (branched chain amino acid transaminase 1)
- TP63 (tumor protein p63)
- SVEP1 (sushi, von Willebrand factor type A, EGF and pentraxin domain containing 1)
- CD52 (CD52 molecule)
- CYP2D6 (cytochrome P450 family 2 subfamily D member 6 (gene/pseudogene))
- CHST3 (carbohydrate sulfotransferase 3)
- SWAP70 (switching B cell complex subunit SWAP70)
- PACS1 (phosphofurin acidic cluster sorting protein 1)
- HOXD11 (homeobox D11)
- PTAFR (platelet activating factor receptor)
- JAM3 (junctional adhesion molecule 3)
- CCR9 (C-C motif chemokine receptor 9)
- TBXA2R (thromboxane A2 receptor)
- NCR2 (natural cytotoxicity triggering receptor 2)
- PDE2A (phosphodiesterase 2A)
- TRMT44 (tRNA methyltransferase 44 homolog)
- AMACR (alpha-methylacyl-CoA racemase)
- DDR1-DT (DDR1 divergent transcript)
- S100A7 (S100 calcium binding protein A7)
- SIRPA (signal regulatory protein alpha)
- IDS (iduronate 2-sulfatase)
- PIPOX (pipecolic acid and sarcosine oxidase)
- KLHL18 (kelch like family member 18)
- MYL3 (myosin light chain 3)

Decreased expression (97):
- NKRF (NFKB repressing factor)
- ITGA3 (integrin subunit alpha 3)
- DBR1 (debranching RNA lariats 1)
- ZBTB38 (zinc finger and BTB domain containing 38)
- TRPC5 (transient receptor potential cation channel subfamily C member 5)
- MORC3 (MORC family CW-type zinc finger 3)
- AOX1 (aldehyde oxidase 1)
- TSC22D4 (TSC22 domain family member 4)
- SHPK (sedoheptulokinase)
- IFIT1 (interferon induced protein with tetratricopeptide repeats 1)
- KIAA0319L (KIAA0319 like)
- RBCK1 (RANBP2-type and C3HC4-type zinc finger containing 1)
- HLA-DRB1 (major histocompatibility complex, class II, DR beta 1)
- ARPIN (actin related protein 2/3 complex inhibitor)
- ATP8B2 (ATPase phospholipid transporting 8B2)
- MAP3K1 (mitogen-activated protein kinase kinase kinase 1)
- TMUB2 (transmembrane and ubiquitin like domain containing 2)
- PRAMEF11 (PRAME family member 11)
- RPL10L (ribosomal protein L10 like)
- ABCB8 (ATP binding cassette subfamily B member 8)
- CCDC121 (coiled-coil domain containing 121)
- SFMBT1 (Scm like with four mbt domains 1)
- PIGN (phosphatidylinositol glycan anchor biosynthesis class N)
- SMARCD3 (SWI/SNF related BAF chromatin remodeling complex subunit D3)
- LOC100287590
- NME5 (NME/NM23 family member 5)
- HOXC5 (homeobox C5)
- HDAC11 (histone deacetylase 11)
- ZFHX2 (zinc finger homeobox 2)
- EXOSC9 (exosome component 9)
- TPST2 (tyrosylprotein sulfotransferase 2)
- CLN6 (CLN6 transmembrane ER protein)
- SKI (SKI proto-oncogene)
- DTX2 (deltex E3 ubiquitin ligase 2)
- IL12RB1 (interleukin 12 receptor subunit beta 1)
- BGLAP (bone gamma-carboxyglutamate protein)
- PODXL2 (podocalyxin like 2)
- HIRA (histone cell cycle regulator)
- FASTKD2 (FASTK mitochondrial RNA regulator 2)
- FAM131A (family with sequence similarity 131 member A)
- DGKQ (diacylglycerol kinase theta)
- ZBTB22 (zinc finger and BTB domain containing 22)
- JMJD4 (jumonji domain containing 4)
- SLC67A1-AS (SLC67A1 antisense RNA)
- EHHADH (enoyl-CoA hydratase and 3-hydroxyacyl CoA dehydrogenase)
- MBIP (MAP3K12 binding inhibitory protein 1)
- TTF2 (transcription termination factor 2)
- IFT54 (intraflagellar transport 54)
- NDE1 (nudE neurodevelopment protein 1)
- ZNF286A (zinc finger protein 286A)
- CSAD (cysteine sulfinic acid decarboxylase)
- NIPAL2 (NIPA like domain containing 2)
- LYRM2 (LYR motif containing 2)
- HDAC7 (histone deacetylase 7)
- SRD5A3 (steroid 5 alpha-reductase 3)
- AFAP1 (actin filament associated protein 1)
- SRPX (sushi repeat containing protein X-linked)
- IL22 (interleukin 22)
- TRPV6 (transient receptor potential cation channel subfamily V member 6)
- ABL2 (ABL proto-oncogene 2, non-receptor tyrosine kinase)
- TUBG2 (tubulin gamma 2)
- AZI2 (5-azacytidine induced 2)
- N4BP3 (NEDD4 binding protein 3)
- ZNF532 (zinc finger protein 532)
- TPSG1 (tryptase gamma 1)
- MEGF6 (multiple EGF like domains 6)
- ADCY7 (adenylate cyclase 7)
- GNA14 (G protein subunit alpha 14)
- PAQR3 (progestin and adipoQ receptor family member 3)
- GABPA (GA binding protein transcription factor subunit alpha)
- LYRM1 (LYR motif containing 1)
- MMP2 (matrix metallopeptidase 2)
- DENND4A (DENN domain containing 4A)
- GUSBP3 (GUSB pseudogene 3)
- LMNB1 (lamin B1)
- ZSCAN31 (zinc finger and SCAN domain containing 31)
- FILIP1L (filamin A interacting protein 1 like)
- SLC52A1 (solute carrier family 52 member 1)
- SH3BGR (SH3 domain binding glutamate rich protein)
- FGF13 (fibroblast growth factor 13)
- H2BC4 (H2B clustered histone 4)
- MBNL3 (muscleblind like splicing regulator 3)
- GABRB2 (gamma-aminobutyric acid type A receptor subunit beta2)
- RPL23AP32 (ribosomal protein L23a pseudogene 32)
- AP1S1 (adaptor related protein complex 1 subunit sigma 1)
- ZSCAN26 (zinc finger and SCAN domain containing 26)
- S100A2 (S100 calcium binding protein A2)
- A2M (alpha-2-macroglobulin)
- RGS2 (regulator of G protein signaling 2)
- KPNA4 (karyopherin subunit alpha 4)
- CYB5R1 (cytochrome b5 reductase 1)
- NABP2 (nucleic acid binding protein 2)
- RBM42 (RNA binding motif protein 42)
- RGL2 (ral guanine nucleotide dissociation stimulator like 2)
- ZNF137P (zinc finger protein 137, pseudogene)
- ACO1 (aconitase 1)
- CRYGC (crystallin gamma C)
